# MGS446 Human left ventricle male E161K LMNA mut v ischemic cardiomyopathy GSE17476

Organism: Homo sapiens
Source: Enrichr library SysMyo Muscle Gene Sets
Set type: genes differentially expressed in disease samples or models against controls
Resource: http://sys-myo.rhcloud.com/

Down-regulated or lower (44):
- RYR2 (ryanodine receptor 2)
- TNFRSF12A (TNF receptor superfamily member 12A)
- SLC22A12 (solute carrier family 22 member 12)
- TXNIP (thioredoxin interacting protein)
- TNRC6B (trinucleotide repeat containing adaptor 6B)
- XIRP1 (xin actin binding repeat containing 1)
- SEMA6A (semaphorin 6A)
- BBX (BBX high mobility group box domain containing)
- ZBTB43 (zinc finger and BTB domain containing 43)
- SECISBP2 (SECIS binding protein 2)
- PTER (phosphotriesterase related)
- PLEC (plectin)
- PPTC7 (protein phosphatase targeting COQ7)
- H4C3 (H4 clustered histone 3)
- ANK1 (ankyrin 1)
- MALAT1 (metastasis associated lung adenocarcinoma transcript 1)
- RP11-138A9.1
- DHRS7C (dehydrogenase/reductase 7C)
- RHOQ (ras homolog family member Q)
- MT-ND5 (mitochondrially encoded NADH dehydrogenase 5)
- TECRL (trans-2,3-enoyl-CoA reductase like)
- AC005224.2
- AP000769.1
- MAP3K5 (mitogen-activated protein kinase kinase kinase 5)
- PROX1 (prospero homeobox 1)
- RBFOX2 (RNA binding fox-1 homolog 2)
- PIK3R1 (phosphoinositide-3-kinase regulatory subunit 1)
- KPNA3 (karyopherin subunit alpha 3)
- PLPP3 (phospholipid phosphatase 3)
- FMO2 (flavin containing dimethylaniline monoxygenase 2)
- GGTA1P
- GUCY1A1 (guanylate cyclase 1 soluble subunit alpha 1)
- AKAP13 (A-kinase anchoring protein 13)
- RP11-43F13.1
- NEXN (nexilin F-actin binding protein)
- PTDSS1 (phosphatidylserine synthase 1)
- ATP1B1 (ATPase Na+/K+ transporting subunit beta 1)
- NULL11
- USO1 (USO1 vesicle transport factor)
- ZNF106 (zinc finger protein 106)
- LDB3 (LIM domain binding 3)
- MAP1B (microtubule associated protein 1B)
- OSBPL8 (oxysterol binding protein like 8)
- GBP1 (guanylate binding protein 1)

Study: GSE17476
